# SRSF2

Organism: Homo sapiens
Source: Harmonizome dataset CM4AI KOLF21J CRISPRi Gene Perturbation Atlas
Set type: gene perturbation
Association: gene-gene perturbation associations by differential expression of gene A following perturbation of gene B
Measurement: gene expression by RNA-seq

serine/arginine-rich splicing factor 2. The protein encoded by this gene is a member of the serine/arginine (SR)-rich family of pre-mRNA splicing factors, which constitute part of the spliceosome. Each of these factors contains an RNA recognition motif (RRM) for binding RNA and an RS domain for binding other proteins. The RS domain is rich in serine and arginine residues and facilitates interaction between different SR splicing factors. In addition to being critical for mRNA splicing, the SR proteins have also been shown to be involved in mRNA export from the nucleus and in translation. Two transcript variants encoding the same protein and one non-coding transcript variant have been found for this gene. In addition, a pseudogene of this gene has been found on chromosome 11. [provided by RefSeq, Sep 2010] (NCBI Entrez Gene Database, 6427)

Increased expression (267):
MYOT, CFAP141, LOC122539214, IRF5, CRB1, LOC124905976, OPN1SW, PADI1, ITGA11, DISP2, SCGB1A1, CD8A, PRDM7, GZMM, ATXN7L2, OR2A25, SPMAP2L, FPR1, NR4A3, SMPD1, MAMDC4, CSTA, RFX6, ACADL, NAPSA,
ECEL1, ASB15, OR10A2, CXorf65, CSTL1, B3GNT3, HORMAD1, PGAM4, DNASE1L2, OR52A5, SLC26A1, RASL10A, PRSS41, AKR1C2, CDC123, ARHGAP36, C6orf58, SLC28A2, TTLL8, F2, CX3CR1, NPIPA8, SPINK13, NAA11, MPL,
MYO1A, KISS1R, THSD1, GMFG, PTGER4, AP2S1, DMRTC1B, LILRB5, TUBB1, ADH1A, GRIA2, SSTR3, TAS2R1, MYOM2, MTERF3, ARSF, SLC39A4, FBXL17, HRH4, TNFRSF19, TCIM, SELP, CES4A, PTH1R, AVPR1B,
RAX2, AANAT, SPI1, TMIGD1, OTOR, CEACAM5, ITPRID1, TERB2, CFAP107, LOC128125816, OR9H1, SPATA31G1, DRC5, MAP3K4-AS1, CSP2, LOC124903233, MYMK, LHFPL7, GLYATL1B, CLEC20A, C10orf53, DOK2, RAB11FIP2, NDUFA10, TNFRSF14,
NXPE1, CACNA1G, GGT5, PRB4, MTNR1B, CPNE6, SRPX2, TMEM212, OR8D4, UROC1, SLC12A3, PCDHGC4, METTL1, NPIPB7, ZAR1L, LRRC73, FAM131C, STARD6, RGS21, PGLYRP3, CDKN2A, LENG8, HLF, IL17REL, TDRD10,
PLET1, AKNAD1, HUS1B, MAMLD1, EMP1, DRD1, HCLS1, WNT7B, CHI3L2, DHH, CER1, EMX2, RAB22A, KCNK3, DNAJB14, OR56A3, KCNA6, NXNL1, GP5, CEBPE, EFCAB3, OTC, AQP6, PRSS1, CXCR4,
ZNF80, ZCCHC18, SLC38A8, MOG, MOS, BACC1, MEIS2, CASQ1, PCDH20, LMX1B, CLEC18A, TTC29, GJC2, GOLGA8J, PGR, GPR68, ZCCHC12, C8orf89, PCDHA11, KLK3, CFAP47, ITGA8, TBX1, C8B, SMIM17,
ACSBG2, DLX1, NT5C1B, PHOX2A, HTR4, BTBD16, ALOX15B, TMEM52B, ANKRD30A, ACTR3B, RAB7B, SERPINC1, ITPKA, ASAH2, TRPM3, CLCNKB, SLC8A1, PIK3R6, KIF4B, SULT2B1, NWD1, GAD1, MBOAT4, CDCP2, ITIH1,
SERPIND1, PCDHGB5, A3GALT2, LHX6, HNRNPM, SNCAIP, LRRC8C-DT, ETFB, PLA2G4B, HES4, CBFA2T3, KMT2C, CDKN1A, ZNHIT2, LZTFL1, PAPSS1, HPD, BNC1, BRAP, PPHLN1, TMEM128, FAM120A, ZNF324, GABRA1, LAMA4,
C1S, FOCAD, COL11A2, H2BC18, OXTR, MEIOC, FUT9, ANKEF1, ATP2A1, EXO5, SVOPL, PPFIBP1, RAB11FIP1, MRAS, PNPLA2, SMCO4, IFT81, ZNF134, ZC3H4, ARMC5, CCDC112, NOC3L, SMYD2, GPATCH2, PXK,
IQANK1, CUL2, MAP3K9, PAQR4, FAF2, PCDH1, SEPTIN8, PLPPR3, DLST, UGGT1, GGA2, KIRREL2, CCNT2, MFF, GPM6B, POLR3C, ODF2L

Decreased expression (128):
- PCDH19 (protocadherin 19)
- MFAP3 (microfibril associated protein 3)
- KIFC2 (kinesin family member C2)
- NME2 (NME/NM23 nucleoside diphosphate kinase 2)
- ABCA2 (ATP binding cassette subfamily A member 2)
- IDUA (alpha-L-iduronidase)
- MEOX2 (mesenchyme homeobox 2)
- PLN (phospholamban)
- LCP2 (lymphocyte cytosolic protein 2)
- APOB (apolipoprotein B)
- GAB3 (GRB2 associated binding protein 3)
- ZNF703 (zinc finger protein 703)
- VCX (variable charge X-linked)
- GOLGA6C (golgin A6 family member C)
- NDUFAF7 (NADH:ubiquinone oxidoreductase complex assembly factor 7)
- PTPN9 (protein tyrosine phosphatase non-receptor type 9)
- GSTM2 (glutathione S-transferase mu 2)
- SLC44A4 (solute carrier family 44 member 4)
- SLC2A4 (solute carrier family 2 member 4)
- MAGIX (MAGI family member, X-linked)
- ARHGAP30 (Rho GTPase activating protein 30)
- ATG4B (autophagy related 4B cysteine peptidase)
- F8 (coagulation factor VIII)
- LOC105378220
- FXYD3 (FXYD domain containing ion transport regulator 3)
- TTLL2 (tubulin tyrosine ligase like 2)
- SMTN (smoothelin)
- NCAN (neurocan)
- ENTPD3 (ectonucleoside triphosphate diphosphohydrolase 3)
- NRIP2 (nuclear receptor interacting protein 2)
- DNAAF8 (dynein axonemal assembly factor 8)
- GBA1 (glucosylceramidase beta 1)
- LY6G6D (lymphocyte antigen 6 family member G6D)
- H2BC26 (H2B clustered histone 26)
- ADAP1 (ArfGAP with dual PH domains 1)
- GREP1 (glycine rich extracellular protein 1)
- IRF2-DT (IRF2 divergent transcript)
- LASP1NB (LASP1 neighbor)
- TUBA3D (tubulin alpha 3d)
- ZPBP (zona pellucida binding protein)
- BCL9L (BCL9 like)
- DLEC1 (DLEC1 cilia and flagella associated protein)
- ITGAL (integrin subunit alpha L)
- TMPPE (transmembrane protein with metallophosphoesterase domain)
- IFNGR2 (interferon gamma receptor 2)
- RHBDD1 (rhomboid domain containing 1)
- GRIN3A (glutamate ionotropic receptor NMDA type subunit 3A)
- SLC22A8 (solute carrier family 22 member 8)
- S100B (S100 calcium binding protein B)
- MAPKAPK2 (MAPK activated protein kinase 2)
- RPS11 (ribosomal protein S11)
- H3C1 (H3 clustered histone 1)
- CHCHD7 (coiled-coil-helix-coiled-coil-helix domain containing 7)
- ITGB3 (integrin subunit beta 3)
- MOCS1 (molybdenum cofactor synthesis 1)
- MRPS24 (mitochondrial ribosomal protein S24)
- DNAJC4 (DnaJ heat shock protein family (Hsp40) member C4)
- DIP2A (DIP2 acetate--CoA ligase A)
- POP4 (POP4 ribonuclease P/MRP subunit)
- IMPA2 (inositol monophosphatase 2)
- LYRM7 (LYR motif containing 7)
- UQCRHL (ubiquinol-cytochrome c reductase hinge protein like)
- SUPV3L1 (Suv3 like RNA helicase)
- CCDC175 (coiled-coil domain containing 175)
- VASH2 (vasohibin 2)
- VDR (vitamin D receptor)
- CDK14 (cyclin dependent kinase 14)
- MEGF9 (multiple EGF like domains 9)
- RAB11FIP5 (RAB11 family interacting protein 5)
- GGNBP2 (gametogenetin binding protein 2)
- C22orf23 (chromosome 22 open reading frame 23)
- TP73 (tumor protein p73)
- TIMM8B (translocase of inner mitochondrial membrane 8 homolog B)
- UBE2H (ubiquitin conjugating enzyme E2 H)
- FAM234B (family with sequence similarity 234 member B)
- TMEM106A (transmembrane protein 106A)
- BCLAF1 (BCL2 associated transcription factor 1)
- POLR2J3 (RNA polymerase II subunit J3)
- ID1 (inhibitor of DNA binding 1)
- VEZF1 (vascular endothelial zinc finger 1)
- ACTR2 (actin related protein 2)
- OSBP (oxysterol binding protein)
- NSMCE2 (NSE2 SUMO ligase component of SMC5/6 complex)
- PRPS1 (phosphoribosyl pyrophosphate synthetase 1)
- SWSAP1 (SWIM-type zinc finger 7 associated protein 1)
- SEPHS2 (selenophosphate synthetase 2)
- JAKMIP2 (janus kinase and microtubule interacting protein 2)
- KIAA0232 (KIAA0232)
- GRIN2A (glutamate ionotropic receptor NMDA type subunit 2A)
- CNBD1 (cyclic nucleotide binding domain containing 1)
- ANKRD7 (ankyrin repeat domain 7)
- TRIM39 (tripartite motif containing 39)
- SNCA (synuclein alpha)
- RAPGEF4 (Rap guanine nucleotide exchange factor 4)
- PCNX1 (pecanex 1)
- UBE3B (ubiquitin protein ligase E3B)
- NT5M (5',3'-nucleotidase, mitochondrial)
- MYCBP2 (MYC binding protein 2)
- SLC11A2 (solute carrier family 11 member 2)
- AGO1 (argonaute RISC component 1)
- ME1 (malic enzyme 1)
- CTSV (cathepsin V)
- ASXL3 (ASXL transcriptional regulator 3)
- PSMC1 (proteasome 26S subunit, ATPase 1)
- ZNF589 (zinc finger protein 589)
- SLC45A4 (solute carrier family 45 member 4)
- PCSK2 (proprotein convertase subtilisin/kexin type 2)
- NPM1 (nucleophosmin 1)
- SEC16A (SEC16 homolog A, endoplasmic reticulum export factor)
- CHST8 (carbohydrate sulfotransferase 8)
- CFAP126 (cilia and flagella associated protein 126)
- CDH22 (cadherin 22)
- SLC25A34 (solute carrier family 25 member 34)
- MRAP (melanocortin 2 receptor accessory protein)
- RIN1 (Ras and Rab interactor 1)
- NARS1 (asparaginyl-tRNA synthetase 1)
- CD86 (CD86 molecule)
- TSGA10IP (testis specific 10 interacting protein)
- POMC (proopiomelanocortin)
- GNAI1 (G protein subunit alpha i1)
- MEGF6 (multiple EGF like domains 6)
- MVB12A (multivesicular body subunit 12A)
- ARHGEF10L (Rho guanine nucleotide exchange factor 10 like)
- NDUFA6 (NADH:ubiquinone oxidoreductase subunit A6)
- LCN10 (lipocalin 10)
- CHD5 (chromodomain helicase DNA binding protein 5)
- ZNF224 (zinc finger protein 224)
- THYN1 (thymocyte nuclear protein 1)
